# ARHGDIB

Organism: Homo sapiens
Source: Harmonizome dataset LINCS L1000 CMAP CRISPR Knockout Consensus Signatures
Set type: gene perturbation
Association: gene-gene associations by differential expression of gene A following perturbation of gene B
Measurement: gene expression by L1000 assay

Rho GDP dissociation inhibitor (GDI) beta. Members of the Rho (or ARH) protein family (see MIM 165390) and other Ras-related small GTP-binding proteins (see MIM 179520) are involved in diverse cellular events, including cell signaling, proliferation, cytoskeletal organization, and secretion. The GTP-binding proteins are active only in the GTP-bound state. At least 3 classes of proteins tightly regulate cycling between the GTP-bound and GDP-bound states: GTPase-activating proteins (GAPs), guanine nucleotide-releasing factors (GRFs), and GDP-dissociation inhibitors (GDIs). The GDIs, including ARHGDIB, decrease the rate of GDP dissociation from Ras-like GTPases (summary by Scherle et al., 1993 [PubMed 8356058]).[supplied by OMIM, Dec 2010] (NCBI Entrez Gene Database, 397)

Increased expression (249):
HSPB1, CXCL14, HS2ST1, PITX3, S100A7, S100A8, CA12, PLIN2, MARCKS, LCP1, DNAJA3, CRABP1, U2AF1, PHLDA1, ADM, EIF5A, SPRR2B, CLTB, QPRT, F2RL1, LAPTM4B, ETFB, SRPX, NUDT9, KRT1,
ID3, SPRR1A, THBS2, TNFRSF10B, SPRR1B, ADD3, PXDN, FABP5, IGFBP2, KLK10, LORICRIN, KLF2, ARID4A, KRT14, COL6A1, COL11A1, PI3, AK4, KLK5, RNPS1, FGFR1, ERAP1, KRT16, CDSN, CEMIP,
HTRA1, MRC2, CRABP2, TCF7, KLF6, LRRC15, WT1, LGALS3BP, CYTL1, SLC43A3, ASCL1, LIMS1, SLC39A14, ZNF91, TNFSF4, CRYAB, CCL20, GYPC, FGFBP1, SST, NSG1, SLC67A1, FXYD5, IKBKE, SERPINE2,
CXCL12, AREG, LAMC1, DPYSL3, NOLC1, BTK, TNIP1, HACD2, RFTN1, EREG, KLK7, SORBS3, KLK11, CD200, RCAN1, GALNT6, COL6A2, KLF7, NEDD4, SPINK5, DSG1, SP140L, CD36, FCGBP, TCTA,
IER3, LRRC17, S100A9, UGT2B28, BAX, PLVAP, LMNB1, SLC75A1, CXCL8, PRSS21, HOXB7, HS3ST3A1, TYRP1, SCUBE2, CRCT1, CERS6, BST2, PLS3, RIPOR2, CNOT7, CCN2, KLK8, ERAP2, NID1, GPA33,
UBE2I, ACAA2, PLCXD1, S1PR1, IFI6, LY75, SUPV3L1, EXT2, LRRC8D, DARS1, IVL, FAM162A, TMBIM1, PDLIM2, SNHG32, LYL1, CLEC2B, SERPINH1, MALL, FOXD1, SLC25A24, ARHGAP15, CORO1A, COL2A1, MT1X,
HSPD1, CDH17, GLS, ASH2L, KRT2, ALDOA, MPO, GATD3, CLCA2, JUN, TCEA1, CHPT1, CALML3, PLIN3, AEBP1, BTF3, CA2, THBS1, CYB5R1, AFP, CCT8, SLIT1, VIL1, ALDH3B2, LSM5,
MT1HL1, MRPL23, CLIC1, LOXL2, SHB, ACTB, TUBB2B, MT1G, EEIG1, HDAC9, IFNGR2, NUP93, LGALS13, CFTR, RPS6KA3, ATP6V1H, COPZ2, HSPA1A, GPX7, ZNF217, IGLL1, LGALS4, EGR1, TSPAN3, SLC16A2,
SP110, XPNPEP1, FABP4, SKAP2, CAV1, EIF3F, VIPR1, KLK12, RAB29, YIPF5, BTNL8, VEGFA, TOR1AIP1, IER2, DSG3, OXTR, PIK3CD, PIM1, NFKBIA, LCN2, RGS16, HNRNPD, IFITM2, BCAT1, JPT1,
CD93, DCT, RGS4, AHSG, GSTP1, ATOX1, TRPV2, NOP16, PLEKHM1, PITPNC1, SULT1A1, CLK3, TNFRSF12A, PSMA7, MYLK, MBOAT2, HGH1, AKIP1, CCNA2, MEN1, PRSS8, ICAM2, SPRY4, AUP1

Decreased expression (250):
FIS1, ADO, TGM2, COPS7A, KRT19, S100P, MBOAT7, HLA-DQA1, GRIA2, AGR2, MSMB, BASP1, MMP7, IRS2, KRT7, TCIM, HERPUD1, TACSTD2, FGL2, COL4A5, FKBP11, JCHAIN, MAP7, KDM5D, SHTN1,
ASNS, LUM, GALNT3, SERPINA1, RARRES1, ZDHHC11, ALDH1A1, CCR1, DDAH1, MUC5B, MLF2, PDE4DIP, SORBS2, PLEKHA5, GLCE, GLUL, PTN, RPS4Y1, DUSP5, GZMA, NFATC3, SCGB1D2, CADPS2, TSPAN8, SORD,
SLC1A3, RAMP1, CP, ENPP4, YBX3, FXYD3, CXCL13, DNAJB9, TXLNA, HLA-DPA1, RNF167, MAF, DOCK4, TSPAN1, HSD11B1, MAP3K5, EGR2, KCND3, TBX3, OLFM1, LTF, BHLHE41, DNAJC12, RIN2, CCR2,
PLA2G7, TIMM17B, LIMCH1, VAMP1, GPX1, HMGCS1, ARID1A, TNFSF10, GABARAPL1, NKX3-1, RSRP1, TSPAN6, CXCL9, MYO5C, CCL4, GZMB, SLCO4A1, LGR5, SKP2, PTPRD, QPCT, SFTPA2, SCGB1A1, LPAR1, CST3,
DACH1, TNFAIP2, SUCLG2, RAPGEF4, ACACA, PRKCB, MAGEB2, PBX1, IL17RB, MAOA, RGCC, UAP1, SEMA6A, GALNT12, CHGB, EPB41L3, CDS1, KLK2, GNAS, IDO1, CSTF2T, SECISBP2L, SERPINB6, DMXL2, RPL10,
ARNT2, EIF1AY, SEL1L3, PPP1R9A, GCK, CACNA1D, CD9, PYROXD1, POP7, NPY1R, SNX13, CLDN7, MNDA, CPD, IGF1, CPA3, LXN, CCND2, CD46, SLC48A1, COL21A1, SLC44A4, ANKRD10, IL10RA, MITF,
GSTT1, AKAP7, GCLC, ENPP2, TJP2, F5, ATP5MF, ST18, KCNN2, TOX3, ELOVL5, HMGN5, NEFH, NELL2, SQLE, FCGR2B, COQ8A, SSBP2, GATAD1, NME5, NPTN, COBL, LGALS1, GABBR1, IGSF6,
MS4A6A, DKFZP586I1420, EHF, RAB40B, PNISR, PRKAR2B, FOXA1, TPPP3, PON2, KCNS3, PIP5K1B, LYST, AKAP9, RNF19B, TMSB15A, SPOCK1, SPG11, EFHD2, CUX2, WASL, MEIS1, ZBTB20, SCGB2A2, KLRC3, CD14,
PSMC2, DBF4, ARPP19, IFNG, IDI1, EGFL6, GRB14, ADH1B, SMARCA2, PILRB, CYP1B1, PPM1H, CEACAM6, TCAF1, RNF41, CCL8, CFH, FRY, MAPK6, SNRNP70, PTCH1, NPL, SLC30A1, IFI44L, COG7,
ACSL1, RBFOX2, RPS6KA5, FGFR3, CAPN6, GOLM1, ZBTB18, PTK2, TSPAN12, RBM47, NAMPT, PLPPR1, PTER, ZCCHC2, AQP9, PDE4A, TKTL1, GRB7, SYNE1, LYN, PAGE4, ABCA5, SERPINF1, CLEC4A, PRUNE1

Link: https://ncbi.nlm.nih.gov/gene/397
